CREB_DEPLETION_GDS3487_41_human_K562 myeloid leukemia cell line
Homo sapiens, Harmonizome dataset GEO Signatures of Differentially Expressed Genes for Gene Perturbations

Study: GDS3487
Link: http://www.ncbi.nlm.nih.gov/geo/query/acc.cgi?acc=GDS3487
Set type: gene perturbation
Association: gene-gene associations by differential expression of gene A following perturbation of gene B
Measurement: gene expression by microarray

Increased expression (224):
BCL2, IFIT5, ZFP41, CIAO2B, YPEL4, RNF183, FCGR3B, C5AR1, SRSF11, BST2, ANXA5, ERH, HECW2, EVI2B, SLC14A2, SYT14, TMEM178A, CCR7, PDXDC1, CILP, CAPN13, ST6GALNAC1, CFAP44, PGR, ATP11A,
PPP3R1, EFCAB3, SNORD114-3, SPIRE2, BRAF, LINC00342, PLEKHA4, XIRP1, ARFGAP2, KLHL11, ESRRA, MS4A4A, KIAA0040, FLJ32742, SP6, CAPN1, MS4A3, KIF21B, HOPX, INSRR, LOC100133131, P3H4, EGR2, PIAS1, DBIL5P,
METTL1, NNMT, ST20, COL15A1, KHDRBS3, CDNF, FAM110B, LINC00852, LINC00923, NOXRED1, INCENP, SLK, MEST, MIOS, CLIP2, ZNF45, ZNHIT1, SCN9A, CCR8, INHA, DMAC2, PRKXP1, GPR19, SUSD4, AICDA,
PRSS2, ZNF506, PNPLA1, LOC440434, UGT2B17, FCGR2B, HLA-B, ATP2B1, RAB18, RNF38, TEKT2, LRRC4B, SCGB3A2, S1PR3, DCAF4L1, TM4SF20, MUS81, APOL3, FLJ44896, LOC285857, EPHB6, PPEF2, RPS4Y1, RERE, RAB40AL,
LINC00970, PIGR, PHLDA1, CLP1, LEFTY2, SLIRP-OT1, CRYBG1, LOC100128653, ZNF658, LOC101929719, DTX4, LOC338620, SEPHS1, FLJ16734, IGFBP4, PP12708, OR51B6, CCRL2, LOC100131655, LRRN1, PEDS1, CD44, LOC101927709, NMUR2, LOC442028,
EYS, ANTXR2, IFT80, LINC01492, TRBV27, ANKRD36B, PSMB9, NAV3, EMX2, LOC285147, CCDC142, RBM22, ERCC6L2, CDH12, GPR87, ADGRG2, PKN3, CBX8, EGR1, DMKN, STATH, DNAJC15, EHMT1, TMEM184A, DUSP12,
COL1A2, TKFC, TFRC, GTF3C5, NTRK1, LOC102659288, ENSA, KLHDC1, LOC100506526, ESS2, PA2G4, SGPL1, BCL6, SCNN1D, ABCB6, DCHS2, LINC00520, NRGN, TMEM200B, LOC100147773, ALPP, RNASEH1, LOC284950, FLJ34521, SWI5,
PDGFA, LINC00921, RPS11, OR4D2, LOC441454, MIA3, CD3G, LOC728868, C1RL-AS1, FADS3, DOCK5, TRIM31, PHLDB1, EVC2, GPT2, ZCCHC3, IL23R, PRB1, LINC01087, SAXO2, TYW2, OR10C1, TMED6, LL0XNC01-116E7.2, LINC01016,
LOC102724927, PAK2, SHISA6, BTBD18, MINAR1, OGG1, BAG2, OR8B2, LOC154872, LOC286437, MRPS31, LRRC52, MN1, ATOSA, SLC13A4, CIART, OLFML1, MAPK8IP3, AIM2, ABCA2, SERPINE1, LOC100130502, VEPH1, ARHGAP39

Decreased expression (251):
SLC27A2, CPNE6, CST9, DARS1, LIG3, DDN, CARD9, LOC100506538, SMIM29, CDRT15L2, FAM3B, ZNF778, LINC01252, ADGRA2, PSORS1C1, DGKD, LOC100287221, NOG, LYZ, SPINK6, SLC27A1, SLC25A31, RNF113A, PBX4, C20orf204,
ZC3H8, TAS2R9, GABRR1, NELFA, SLC16A14, WNK2, MAGOH, PCDHGB7, STEAP2, DCANP1, PLA2G12A, PAAF1, TRAJ17, RAPSN, SI, ZNF776, VAC14-AS1, LOC101929241, KLRC3, LINC00929, COMP, LOC285638, CPA6, HSPB2, TASP1,
H4C1, MYCN, RPL3L, GLYR1, CIMAP1C, TPH2, ADAMTS9-AS1, TRIM47, CYP2S1, MYBPC1, TEX35, MSH3, RCC1L, PML, HIF3A, CHDH, LOC101927358, SMIM22, EIF2B5, PEX13, LOC100996342, SERPIND1, LRRC18, ADH1A, ERICH6,
TAMALIN-AS1, MGAT3, H2AC15, DAW1, EMC3-AS1, NXPH1, OGDHL, SYVN1, PTPN6, ZWILCH, ZNF280D, YY1AP1, CLMN, ZNF605, DDX19B, SH3TC1, BTBD1, SYT16, PPP6R3, GIPC2, CMTM5, AVPR1A, KCTD16, KCTD1, SERPINI1,
CCDC117, BMX, NKX2-3, KRT31, TNFSF11, DPEP2, PLEKHO2, METAP2, DAGLA, NFYC, RSPO3, TFEC, TNNI3K, COL19A1, MRPL19, TBC1D9B, MMP10, SURF2, CROT, NPIPB15, LOC101927124, ANGPT1, DNM3OS, PLCZ1, PBDC1,
ADGRA1, GRK3, CETN3, DDX43, DMP1, LINC01289, LOC283745, FHIP2A, GCGR, IL17A, LOC100506882, TMEM258, LOC643711, LOC101927815, CBLIF, EFS, TOMM70, NCR2, ERVW-1, PIH2, NKX6-1, GKN1, CENPE, TRA2A, TSC2,
SH3YL1, PAPOLB, TNFRSF14, YJU2B, OR6B1, KLRC4, CAMSAP3, HTATSF1, LINC00911, LOC643659, XCR1, SST, ADAMTS18, ZCCHC17, ADAM23, PNRC2, CACNG1, LHX8, LOC157273, CGREF1, LRRC31, ERCC3, HARS2, HNF4A-AS1, POU6F2-AS2,
CAMP, RADIL, SACS, CLASP2, ZNF90, TCEAL7, LOC653602, POLRMTP1, TBX20, ADPRH, GABARAPL2, LINC01305, MRPL45P2, NKAIN3, EPSTI1, FAM110C, AFG3L1P, OR2J3, KLHL32, AKAP1, PDE6H, MYH8, ITGAM, TPTE2P2, LOC727916,
PCK1, LINC00240, LY6G6D, XPO6, AOC1, GNAI2, CCN2, CARD14, BTBD8, ENKUR, MYH3, RAD1, FLJ12120, DYNLT3, FAM216B, METTL25, SIX6, DNAAF6, LOC100129029, GGN, POU1F1, DEFB118, GTF2H2, SFTA3, ESX1,
BBOX1, SPANXA2-OT1, PCOLCE-AS1, PPM1M, LOC101927829, KLHDC7A, GLRA1, RASGRP1, TXNDC15, SP3P, ZNF585A, GREP1, RBPMS2, LTA4H, KRTAP5-9, SPATA45, FANCI, ZNF662, HERC5, DMAC2L, PANX1, TRPV4, DGCR5, CDHR1, LINC01516,
WDR24
